SMPD2
Homo sapiens, Harmonizome dataset CM4AI KOLF21J CRISPRi Gene Perturbation Atlas

sphingomyelin phosphodiesterase 2, neutral membrane (neutral sphingomyelinase). This gene encodes a protein which was initially identified as a sphingomyelinase based on sequence similarity between bacterial sphingomyelinases and a yeast protein. Subsequent studies showed that its biological function is less likely to be as a sphingomyelinase and instead as a lysophospholipase. [provided by RefSeq, Oct 2009] (NCBI Entrez Gene Database, 6610)

Set type: gene perturbation
Association: gene-gene perturbation associations by differential expression of gene A following perturbation of gene B
Measurement: gene expression by RNA-seq

Increased expression (214):
STING1 SLC30A2 GMFG LOC124905976 TLR7 MIA ANKRD53 NR1I3 SYTL5 GPR179 LMO1 ACR SOX18 TNFRSF19 LAIR1 SPAM1 EFCAB3 KRT80 SAGE1 MPIG6B FAM240A BIRC5 GABRA6 TSGA13 ATOH1
GFRA4 OXT FGL2 BTK CABP4 PRICKLE4 RHOQ TAS2R13 MPL CTRC SLC26A4 TCHH CRISP2 SETSIP NUGGC NEU4 MUC5B TUBB8 XCL1 SIGLEC7 PAX6 PTGFR CA4 DSG4 CRYGC
HAS1 GNAT3 PDE7B GJB3 SLC26A9 LOC124906892 TYROBP GPR35 MGAT4D GOT2 CEACAM8 ASB9 OR52E6 CFC1 ROPN1B SFTPA2 ACKR5 SPMIP11 PRR20G LINC02268 CIMIP3 EZHIP TMEM275 HTD2 SBSN
GJD4 PRR4 ISM2 BPIFA2 SLC22A10 LIX1 GPR6 SLFN11 PDE6C MS4A4A RS1 ERVFRD-1 MYOT KLRF2 CXCL16 AMHR2 CBLN2 OR51B5 C3orf80 MAG GPR52 CSNK2A3 VWA7 ERICH6B AKNAD1
GON4L PAGE4 IL19 RAN ARL13A EPHA3 PRM1 CDHR4 GLOD5 MAGEB17 CEACAM16 LRCOL1 EDN2 ADGRA1 RESP18 ADORA3 CRYBB3 ANKRD55 C7orf33 PLA2G12B CNGB1 SYP SYT8 GOLGA8O GOLGA8R
GOLGA8T CCDC170 LRRC24 WNT10B LGALS12 TRIM7 DEFA5 INSM1 LAMB4 GPR62 SOSTDC1 IDI2 ERG RGS8 MZB1 PAGE2B FCGR3A ICAM2 AMER3 FUT5 POTEF IL33 ANGPTL5 TGM7 TAS2R41
PPP1R3G CD80 NUTM2F ABCA10 CYP4A22 HSPB9 FIGLA PRSS57 CHRNB3 ITIH2 ARL10 KCNU1 PSMA8 FAM9C GGACT IGSF22 IFI35 RCC1 NKPD1 SHANK1 GPR19 MAPRE3 CAMTA1 TMPRSS4 GPM6A
DIXDC1 IL12RB1 PPME1 NDST1 REL ITPKB NOL11 FBXO44 MTAP RUMY4 PPP1R42 MLLT1 ACTN2 C11orf42 TBC1D26 PRSS53 LDHB KCNQ1 URM1 ZNF567 IGF2BP1 SKI TRMT13 SMAD6 ACSS2
CSNK2B RFK AAK1 BRAP TP73 CHAF1A ZDHHC21 DNAI7 MRPL36 UQCC3 COA3 SRP14 SIT1 PRDX1

Decreased expression (94):
- SFRP5 (secreted frizzled related protein 5)
- NLRC3 (NLR family CARD domain containing 3)
- RTP1 (receptor transporter protein 1)
- ITIH6 (inter-alpha-trypsin inhibitor heavy chain family member 6)
- PADI3 (peptidyl arginine deiminase 3)
- FBLL1 (fibrillarin like rRNA 2'-O-methyltransferase 1)
- DUSP10 (dual specificity phosphatase 10)
- SLC14A1 (solute carrier family 14 member 1 (Kidd blood group))
- ORC5 (origin recognition complex subunit 5)
- ZNF17 (zinc finger protein 17)
- PLXNA1 (plexin A1)
- ANGEL1 (angel homolog 1)
- INTS12 (integrator complex subunit 12)
- C18orf32 (chromosome 18 open reading frame 32)
- GPR146 (G protein-coupled receptor 146)
- MSC (musculin)
- MUSK (muscle associated receptor tyrosine kinase)
- FGF16 (fibroblast growth factor 16)
- F7 (coagulation factor VII)
- DRC5 (dynein regulatory complex subunit 5)
- LMNTD1 (lamin tail domain containing 1)
- NELL1 (neural EGFL like 1)
- ZPBP (zona pellucida binding protein)
- TDRD6 (tudor domain containing 6)
- OR6B1 (olfactory receptor family 6 subfamily B member 1)
- DUSP13B (dual specificity phosphatase 13B)
- ETNPPL (ethanolamine-phosphate phospho-lyase)
- TLDC2 (TBC/LysM-associated domain containing 2)
- PPA1 (inorganic pyrophosphatase 1)
- SLC25A45 (solute carrier family 25 member 45)
- MBLAC1 (metallo-beta-lactamase domain containing 1)
- HNF1B (HNF1 homeobox B)
- RTL5 (retrotransposon Gag like 5)
- GDF7 (growth differentiation factor 7)
- COL17A1 (collagen type XVII alpha 1 chain)
- ISL1 (ISL LIM homeobox 1)
- HTR1B (5-hydroxytryptamine receptor 1B)
- TAS2R19 (taste 2 receptor member 19)
- TIGD3 (tigger transposable element derived 3)
- CIROZ (ciliated left-right organizer protein containing ZP-N domains)
- CHRND (cholinergic receptor nicotinic delta subunit)
- NFILZ (NFIL3 like basic leucine zipper)
- BMX (BMX non-receptor tyrosine kinase)
- ZNF433 (zinc finger protein 433)
- NXPH4 (neurexophilin 4)
- SPEF2 (sperm flagellar and cilia associated 2)
- HLA-DPA1 (major histocompatibility complex, class II, DP alpha 1)
- MAST2 (microtubule associated serine/threonine kinase 2)
- ADAM7 (ADAM metallopeptidase domain 7)
- NR2F6 (nuclear receptor subfamily 2 group F member 6)
- RBMS3 (RNA binding motif single stranded interacting protein 3)
- C1orf53 (chromosome 1 open reading frame 53)
- DYDC2 (DPY30 domain containing 2)
- GARIN1B (golgi associated RAB2 interactor 1B)
- DDX47 (DEAD-box helicase 47)
- DDX20 (DEAD-box helicase 20)
- FOXL2NB (FOXL2 neighbor)
- DDIT3 (DNA damage inducible transcript 3)
- EIF2S1 (eukaryotic translation initiation factor 2 subunit alpha)
- SDE2 (spliceosome associated SDE2)
- DCTN2 (dynactin subunit 2)
- CYP27A1 (cytochrome P450 family 27 subfamily A member 1)
- L2HGDH (L-2-hydroxyglutarate dehydrogenase)
- STARD4 (StAR related lipid transfer domain containing 4)
- SYNRG (synergin gamma)
- LRCH2 (leucine rich repeats and calponin homology domain containing 2)
- NGLY1 (N-glycanase 1)
- TACR3 (tachykinin receptor 3)
- ZBTB45 (zinc finger and BTB domain containing 45)
- GPR156 (G protein-coupled receptor 156)
- PAM16 (presequence translocase associated motor 16)
- KIF19 (kinesin family member 19)
- SPINDOC (spindlin interactor and repressor of chromatin binding)
- PIKFYVE (phosphoinositide kinase, FYVE-type zinc finger containing)
- MYO7A (myosin VIIA)
- GJA4 (gap junction protein alpha 4)
- RASGEF1A (RasGEF domain family member 1A)
- ZNF813 (zinc finger protein 813)
- PEX11A (peroxisomal biogenesis factor 11 alpha)
- FUT2 (fucosyltransferase 2 (H blood group))
- DENND1C (DENN domain containing 1C)
- FMR1 (fragile X messenger ribonucleoprotein 1)
- TAF5L (TATA-box binding protein associated factor 5 like)
- PNMA8C (PNMA family member 8C)
- REP15 (RAB15 effector protein)
- RAB39A (RAB39A, member RAS oncogene family)
- TAC3 (tachykinin precursor 3)
- CLK3 (CDC like kinase 3)
- RMI1 (RecQ mediated genome instability 1)
- RAB11FIP4 (RAB11 family interacting protein 4)
- CCDC85A (coiled-coil domain containing 85A)
- FBXO42 (F-box protein 42)
- CCDC88C (coiled-coil and HOOK domain protein 88C)
- ATP1A3 (ATPase Na+/K+ transporting subunit alpha 3)
